# CRCGN016_MCF10A.WT.HP_24H:I15

Organism: Homo sapiens
Source: Harmonizome dataset Carcinogenome Chemical Perturbation Carcinogenicity Signatures
Set type: small molecule perturbation
Association: gene-small molecule perturbation associations by differential expression of gene following small molecule perturbation
Measurement: gene expression by L1000 assay

triphenyl phosphate 11.03 um perturbation at 24 h in MCF10A.WT.HP (Carcinogenome)

Increased expression (20):
ADO, HBA1, COMP, ABHD6, E2F2, FAT1, GATA2, SOAT2, INTS3, OLFML2B, EXOSC4, SORD, AGR2, EPHA3, ZNF510, PEX12, NRBF2, HBB, TIMM17B, ZNF7

Decreased expression (12):
- CRK (CRK proto-oncogene, adaptor protein)
- OXA1L (OXA1L mitochondrial inner membrane insertase)
- DNM1L (dynamin 1L)
- PFN1 (profilin 1)
- PIK3C2B (phosphatidylinositol-4-phosphate 3-kinase catalytic subunit type 2 beta)
- BASP1 (brain abundant membrane attached signal protein 1)
- ARID4B (AT-rich interaction domain 4B)
- YARS2 (tyrosyl-tRNA synthetase 2)
- TENT4A (terminal nucleotidyltransferase 4A)
- FLCN (folliculin)
- SGK1 (serum/glucocorticoid regulated kinase 1)
- STXBP2 (syntaxin binding protein 2)
